Organism: Homo sapiens
Source: Enrichr library LINCS L1000 Chem Pert
Set type: genes differentially expressed after treatment with a drug or compound
Resource: https://clue.io/

Up-regulated or higher (105):
AAK1, AASS, ADSL, AFF1, AKAP13, AKAP8L, ALG12, ANKRA2, APBA1, ARIH1, ATG5, ATP6V0A1, BCL7C, BMP10, C1orf35, CALHM2, CAPRIN1, CASKIN2, CCKAR, CCND2, CDC14B, CEP104, CEP76, CGREF1, COPZ1,
CPD, CPN2, CTSZ, CYP51A1, DDX31, DICER1, DKK3, DMWD, DNAJB4, DNMT1, DYRK2, EI24, ENPP1, EP300, EPOR, ERG, FEZ2, GCLC, GJD2, GNAI3, GOLGA2, GRK6, GYS1, H2BC8, HACL2,
HLTF, HMGA2, HOMER2, HSP90B1, HSPA1L, HSPH1, HUNK, HUS1, ID4, IDUA, IFT122, IGHM, IMPG1, MAP7, MAPK1IP1L, MDH1, MELK, MGRN1, MIA2, MLF1, MPZL1, MTMR1, NEU2, NPR2, NPRL3,
NR3C1, NUDT9, OGFRL1, P2RX5, P2RY2, PAX8, PGAM1, PHGDH, PKP3, PLCE1, PLPBP, PRKX, PTK2B, RASL12, SFRP1, SLC14A2, SUB1, SYTL2, TADA3, TANK, TAPBPL, TBC1D1, TBC1D9B, TCP11L1, THOC2,
TJAP1, TRIM13, TSKU, TXNRD1, VHL

Down-regulated or lower (81):
ABHD5 ACAT1 ADAM3A ADO ADRB3 APOC2 ARF1 ATP6V1D ATXN7L1 BCAT1 BTC C9 CAMSAP1 CASP6 CCN2 CD68 CDHR5 CEACAM3 CEP83 CETP CHAT CHPF2 CIAO1 CLINT1 CLTB
COBLL1 COL1A1 COX15 CROCC CRYAB CSF1 CSNK2A1 CSRNP2 CSRP2 CTTN DDX3X DOK2 DOT1L EED EIF3H EIF4EBP1 EPB41L2 ESS2 FAHD2A FAM13A FBN1 FBXL5 FERMT2 GABPB1 GALR3
GATA3 GM2A GOSR2 GRIN1 GRN GTPBP4 GZMB HCG4 HDAC6 HLA-B HPRT1 ICAM3 IFNA2 IKBKB IKBKE MAPKAPK2 MICALL1 NISCH PLPP1 PTK2 PTPRK QTGAL RXYLT1 SMARCC1 SMNDC1
TESK1 TIAM1 TNFRSF4 TSR3 ZNF451 ZNF862

Set: CPC006 THP1 6H-BRD-K56411643-10.0
